# LJP006 PC3 24H-mitoxantrone-3.33

Organism: Homo sapiens
Source: Enrichr library LINCS L1000 Chem Pert
Set type: genes differentially expressed after treatment with a drug or compound
Resource: https://clue.io/

Up-regulated or higher (153):
ACKR3, ADGRF5, AHR, APOLD1, ARID5B, ASPN, ATF3, ATP10D, BAMBI, BCAM, BRD2, BSG, CBX4, CCL18, CCL4, CCL8, CCN2, CCNE2, CD9, CDH6, CDKN1A, CEMIP, CEMIP2, CFB, CHMP1B,
CITED2, CLDN1, CLGN, CLU, CMAHP, COL1A1, COXFA4L2, CREM, CTAG2, CXADR, CXCL13, CXCR4, CYP2E1, DACH1, DCN, DDB2, DIO1, DNAJB9, DPH2, DUSP14, EMX2, ENPEP, ENTPD1, ERLIN2, ETV5,
EXOSC4, FBXW7, FGF9, FKBP14, FOS, FOSL2, FOXO4, FUCA1, FZD7, GADD45B, GAS1, GBP1, GLA, GNAI1, GPR37, GZMB, H1-2, H2AC11, H2AC25, H2BC12, H2BC12L, H2BC5, H2BC8, H3C10, H4C8,
HEXIM1, HLA-DQA1, HLF, HSP90B1, ID2, IFI27, IFITM1, IGFBP2, IGFBP5, IGHM, IRS2, JUN, JUND, KCNE4, KCNJ2, KHDC4, LAMP1, LAMP3, LYPD1, MAFB, MAGEA3, MAGEA6, MAP3K8, MCOLN1, MERTK,
MMP12, MRPL33, MS4A4A, MYB, NAT1, NEU1, NR4A3, PDE1A, PEG10, PER2, PIK3R3, PIK3R4, PIP5K1B, PLK2, PMAIP1, PPIF, PPM1D, PRKCH, PTGER4, RAB11FIP1, RBKS, RBP1, RCAN1, REG1A, RFC2,
RHOB, RIT1, RNASE1, S100A8, S100A9, SDC2, SERPINI1, SFRP4, SNAPC1, SPAG4, SPON2, SPRR2B, SRSF6, TAX1BP1, TBX2, TDO2, TENT5A, TFPI, TMEM59, TPP1, TRD, TUFT1, TXNIP, UBE3B, UCP2,
VAV3, VSNL1, ZNF274

Down-regulated or lower (152):
JCHAIN, LTBP1, AXL, SUMO3, NQO1, FCGBP, LTF, SCGB2A1, LTB, PIK3C2B, QDPR, SCD, SORD, GMDS, AHNAK, CA2, ECPAS, PIP, DAG1, BEX3, ADIRF, ITGB1, MYOF, EPRS1, PLEKHF2,
TPD52, TCN1, PUDP, ALDH1A3, PRSS3, TTC3, TNIP1, MSMB, ADD3, AUTS2, SORL1, TSEN2, PTPRN2, AKR1C2, ANXA10, SDC4, ACSL3, SRPX, HMGA1, PDXK, FN1, BIN1, SPINK1, MLPH, AKR1C1,
DKK3, RFTN1, S100P, KRT19, FSTL1, TRAP1, CFD, MGLL, MAPKAPK3, ECD, ITGA6, MUC5B, DLK1, MPRIP, TBC1D9B, ZFP36L1, RRAS, RNASE4, NME4, S100A2, MTERF3, HPGD, PIR, PSMG1, LYPLA1,
PCLO, B3GNT1, ASCC3, TCEA1, EGFR, ANXA7, CAV1, NKX3-1, ANXA11, GABRP, ME1, SPDEF, PSCA, TM9SF3, TFF1, STK10, TBC1D5, FGFR4, NTRK2, MRTFB, DHRS3, MALL, MEIS2, TPX2, PLK1,
NEBL, PRKCA, SCGB1A1, PCOLCE2, COG2, IFI44L, KRT15, LAMB3, RAC2, STX1A, PPA1, WNT5A, MUC5AC, HMGA2, ABR, PDS5A, THBS4, S100A10, PAM, FERMT1, STEAP1, CRYM, DPYSL3, SPARC, TRIP13,
PSIP1, OLFM4, PKIG, MATN2, ANXA1, PPARG, GNPAT, BHLHE40, MAP4K4, FOSL1, PARP2, CCNA2, ENOSF1, SRI, LOXL1, TSPAN8, CHD1L, PYGB, RPS5, PODXL, NCK2, ACP3, MAP3K5, ITPR3, GAL,
NAE1, ID1
